Edoxaban (tosylate monohydrate)_CFPAC-1
Homo sapiens, Harmonizome dataset Tahoe Therapeutics Tahoe 100M Perturbation Atlas

Edoxaban (tosylate monohydrate) perturbation in CFPAC-1 cell line (Tahoe Therapeutics)

Set type: drug perturbation
Association: gene-drug perturbation associations by differential expression of gene following drug perturbation
Measurement: gene expression by RNA-seq

Increased expression (100):
- ASPH (aspartate beta-hydroxylase)
- MYH9 (myosin heavy chain 9)
- SPTBN1 (spectrin beta, non-erythrocytic 1)
- TMSB4X (thymosin beta 4 X-linked)
- AKAP12 (A-kinase anchoring protein 12)
- APOL1 (apolipoprotein L1)
- ITGB1 (integrin subunit beta 1)
- HSP90B1 (heat shock protein 90 beta family member 1)
- ENO1 (enolase 1)
- ERO1A (endoplasmic reticulum oxidoreductase 1 alpha)
- LAMC2 (laminin subunit gamma 2)
- SYNE2 (spectrin repeat containing nuclear envelope protein 2)
- PTMA (prothymosin alpha)
- LAMB3 (laminin subunit beta 3)
- NAMPT (nicotinamide phosphoribosyltransferase)
- SAMD4A (sterile alpha motif domain containing 4A)
- APP (amyloid beta precursor protein)
- EIF1 (eukaryotic translation initiation factor 1)
- EZR (ezrin)
- AHNAK (AHNAK nucleoprotein)
- SMAD3 (SMAD family member 3)
- FNDC3B (fibronectin type III domain containing 3B)
- MAP4K4 (mitogen-activated protein kinase kinase kinase kinase 4)
- ANKRD11 (ankyrin repeat domain 11)
- HSP90AB1 (heat shock protein 90 alpha family class B member 1)
- B2M (beta-2-microglobulin)
- PPP1R15A (protein phosphatase 1 regulatory subunit 15A)
- MACF1 (microtubule actin crosslinking factor 1)
- MMP7 (matrix metallopeptidase 7)
- PGK1 (phosphoglycerate kinase 1)
- FAM13A (family with sequence similarity 13 member A)
- HNRNPA2B1 (heterogeneous nuclear ribonucleoprotein A2/B1)
- DST (dystonin)
- CTNNA1 (catenin alpha 1)
- LPP (LIM domain containing preferred translocation partner in lipoma)
- EFNA5 (ephrin A5)
- PKM (pyruvate kinase M1/2)
- MAML2 (mastermind like transcriptional coactivator 2)
- ERRFI1 (ERBB receptor feedback inhibitor 1)
- CP (ceruloplasmin)
- YWHAZ (tyrosine 3-monooxygenase/tryptophan 5-monooxygenase activation protein zeta)
- RAD51B (RAD51 paralog B)
- FUT8 (fucosyltransferase 8)
- CCNY (cyclin Y)
- TOP2A (DNA topoisomerase II alpha)
- BACE2 (beta-secretase 2)
- TRIO (trio Rho guanine nucleotide exchange factor)
- GBE1 (1,4-alpha-glucan branching enzyme 1)
- GRB10 (growth factor receptor bound protein 10)
- TANC2 (tetratricopeptide repeat, ankyrin repeat and coiled-coil containing 2)
- FLNB (filamin B)
- CANX (calnexin)
- HIF1A (hypoxia inducible factor 1 subunit alpha)
- DSPP (dentin sialophosphoprotein)
- CALM2 (calmodulin 2)
- SLC5A3 (solute carrier family 5 member 3)
- ALCAM (activated leukocyte cell adhesion molecule)
- SPATS2L (spermatogenesis associated serine rich 2 like)
- ARHGAP26 (Rho GTPase activating protein 26)
- HNRNPU (heterogeneous nuclear ribonucleoprotein U)
- MYOF (myoferlin)
- BCAT1 (branched chain amino acid transaminase 1)
- HSPA5 (heat shock protein family A (Hsp70) member 5)
- AHNAK2 (AHNAK nucleoprotein 2)
- TNIP1 (TNFAIP3 interacting protein 1)
- ATP1B1 (ATPase Na+/K+ transporting subunit beta 1)
- BZW1 (basic leucine zipper and W2 domains 1)
- STAT1 (signal transducer and activator of transcription 1)
- ITGA6 (integrin subunit alpha 6)
- BIRC3 (baculoviral IAP repeat containing 3)
- DCBLD2 (discoidin, CUB and LCCL domain containing 2)
- APLP2 (amyloid beta precursor like protein 2)
- KTN1 (kinectin 1)
- CALR (calreticulin)
- HUWE1 (HECT, UBA and WWE domain containing E3 ubiquitin protein ligase 1)
- P4HA1 (prolyl 4-hydroxylase subunit alpha 1)
- PLOD2 (procollagen-lysine,2-oxoglutarate 5-dioxygenase 2)
- MT2A (metallothionein 2A)
- MCL1 (MCL1 apoptosis regulator, BCL2 family member)
- DOCK5 (dedicator of cytokinesis 5)
- KRT19 (keratin 19)
- CTNND1 (catenin delta 1)
- WSB1 (WD repeat and SOCS box containing 1)
- LAMA4 (laminin subunit alpha 4)
- BNIP3 (BCL2 interacting protein 3)
- HNRNPA1 (heterogeneous nuclear ribonucleoprotein A1)
- PRELID2 (PRELI domain containing 2)
- HPCAL1 (hippocalcin like 1)
- TPM3 (tropomyosin 3)
- PDE4D (phosphodiesterase 4D)
- AGAP1 (ArfGAP with GTPase domain, ankyrin repeat and PH domain 1)
- KDM3A (lysine demethylase 3A)
- SEMA4B (semaphorin 4B)
- VCL (vinculin)
- PLAT (plasminogen activator, tissue type)
- NFE2L1 (NFE2 like bZIP transcription factor 1)
- RPS3 (ribosomal protein S3)
- ZMYND8 (zinc finger MYND-type containing 8)
- PTTG1IP (PTTG1 interacting protein)
- NPM1 (nucleophosmin 1)

Decreased expression (100):
GAPDH, FTH1, HMGA1, CD55, NDRG1, RAB7A, CLDN4, LOC112694756, EGR1, POTEF, PPDPF, P4HB, TSC22D2, RAPGEF2, JUP, ALDH1A3, AGRN, MAP4K3, LAMA5, FTL, RBCK1, BLZF1, ZFP36, BRD2, ATP5F1B,
TMSB10, CCNL1, RTN4, RNF11, HSPG2, PNPLA8, MUC4, FBXL20, MYADM, PCNX1, ARIH1, GPCPD1, CD68, DHFR, LGALS3BP, TAPBP, SHOC2, GUK1, CTSD, CLDN7, SPAG9, UGCG, CITED2, EMP1, SEC22A,
SRSF3, TIMP1, C3orf52, LOC102724023, YBX1, TMEM165, BTBD7, TMEM62, FHIP1A, MYO6, RAB22A, MYO5B, CRABP2, PER2, PRSS8, SGMS2, PFN1, UBE2H, TOB1, TRIB1, TSC22D4, GAREM1, SF1, ACTG1, MED26,
PLAG1, TINAGL1, TNFRSF6B, BSG, CCNK, RPL21, CYB5R3, RRAS2, ABI1, GULP1, DAD1, PER1, PSME4, RNASEH2A, RPS23, DEPP1, APH1A, RBM27, LRP10, RC3H1, BRAF, LY6E, ARHGAP42, OCLN, SEMA7A
